# Irinotecan (hydrochloride)_AN3 CA

Organism: Homo sapiens
Source: Harmonizome dataset Tahoe Therapeutics Tahoe 100M Perturbation Atlas
Set type: drug perturbation
Association: gene-drug perturbation associations by differential expression of gene following drug perturbation
Measurement: gene expression by RNA-seq

Irinotecan (hydrochloride) perturbation in AN3 CA cell line (Tahoe Therapeutics)

Increased expression (100):
FGFR2 GSE1 TOP2A MKI67 AGAP1 APBB2 PRELID2 RANBP17 EEF1A1 SRRM2 CENPF HNRNPA2B1 DIAPH3 TPX2 VEGFA KIF11 FBXL7 ZNF292 CDC42BPA PDE4D PCBP2 ARID1B HNRNPA1 RBM33 OGA
MYH9 NUCKS1 MACF1 RPL23 BBX SMYD3 BOC ZNF148 CCNB1 EYA1 KIF23 LMNB1 CKAP5 CENPE KAZN RERE RAD51B EEF2 H1-2 TNRC18 H1-4 HSPA8 YWHAQ PABPC1 ASPM
PBX3 EIF4H PTEN HSP90B1 BUB3 ANP32B OSBPL10 LRBA NACA MAML2 RPL3 TTC17 SAMD4A TBCD PIAS1 DCAF7 RNF130 UTRN ANLN PHF21A BUB1 PRKDC WDR11 PKP4 SPAG5
DIPK2A FBXL5 RSBN1L HNRNPR INCENP BRD2 MAP2K5 STT3B ZFAND3 DOCK1 NAV1 NSD2 SFTPA2 COL4A5 PFKFB3 TNRC6A DHDDS RACGAP1 RPL26 B2M SEC63 KIF20B MTPN VPS13C TRIM2

Decreased expression (100):
- MEST (mesoderm specific transcript)
- VIM (vimentin)
- PRKG1 (protein kinase cGMP-dependent 1)
- SOX4 (SRY-box transcription factor 4)
- CADM2 (cell adhesion molecule 2)
- TPK1 (thiamin pyrophosphokinase 1)
- HSP90AA1 (heat shock protein 90 alpha family class A member 1)
- IER3 (immediate early response 3)
- RBPJ (recombination signal binding protein for immunoglobulin kappa J region)
- RAB7A (RAB7A, member RAS oncogene family)
- MGP (matrix Gla protein)
- FNDC3B (fibronectin type III domain containing 3B)
- GAPDH (glyceraldehyde-3-phosphate dehydrogenase)
- HSPA5 (heat shock protein family A (Hsp70) member 5)
- IMMP2L (inner mitochondrial membrane peptidase subunit 2)
- MT2A (metallothionein 2A)
- SCD (stearoyl-CoA desaturase)
- FGFR1 (fibroblast growth factor receptor 1)
- RPL35A (ribosomal protein L35a)
- ITGAV (integrin subunit alpha V)
- ARIH1 (ariadne RBR E3 ubiquitin protein ligase 1)
- ZFP36L1 (ZFP36 like 1 zinc finger CCCH-type)
- GBE1 (1,4-alpha-glucan branching enzyme 1)
- MYOF (myoferlin)
- CANX (calnexin)
- FTL (ferritin light chain)
- TEAD1 (TEA domain transcription factor 1)
- QKI (QKI, KH domain containing RNA binding)
- THSD4 (thrombospondin type 1 domain containing 4)
- PHLDA1 (pleckstrin homology like domain family A member 1)
- YBX1 (Y-box binding protein 1)
- HMGA1 (high mobility group AT-hook 1)
- HMGA2 (high mobility group AT-hook 2)
- TFRC (transferrin receptor)
- HMGB1 (high mobility group box 1)
- MB21D2 (Mab-21 domain containing 2)
- TSC22D2 (TSC22 domain family member 2)
- TUT4 (terminal uridylyl transferase 4)
- TRA2A (transformer 2 alpha homolog)
- SLC2A3 (solute carrier family 2 member 3)
- RPS19 (ribosomal protein S19)
- PHF3 (PHD finger protein 3)
- PCDH7 (protocadherin 7)
- TMSB10 (thymosin beta 10)
- ACSL4 (acyl-CoA synthetase long chain family member 4)
- SLC38A2 (solute carrier family 38 member 2)
- RPLP1 (ribosomal protein lateral stalk subunit P1)
- PEG10 (paternally expressed 10)
- VCL (vinculin)
- BRAF (B-Raf proto-oncogene, serine/threonine kinase)
- ANKHD1 (ankyrin repeat and KH domain containing 1)
- FBXO11 (F-box protein 11)
- CSDE1 (cold shock domain containing E1)
- COL5A2 (collagen type V alpha 2 chain)
- PPP2CA (protein phosphatase 2 catalytic subunit alpha)
- TAF1D (TATA-box binding protein associated factor, RNA polymerase I subunit D)
- KIF5B (kinesin family member 5B)
- GNB1 (G protein subunit beta 1)
- IGF2R (insulin like growth factor 2 receptor)
- PDK4 (pyruvate dehydrogenase kinase 4)
- LOC102724023 (glutamine amidotransferase class 1 domain containing 3B)
- UBE2D3 (ubiquitin conjugating enzyme E2 D3)
- NAA15 (N-alpha-acetyltransferase 15, NatA auxiliary subunit)
- MON2 (MON2 regulator of endosome-to-Golgi trafficking)
- IPO7 (importin 7)
- PCM1 (pericentriolar material 1)
- GPBP1 (GC-rich promoter binding protein 1)
- ZC3HAV1 (zinc finger CCCH-type containing, antiviral 1)
- SMG7 (SMG7 nonsense mediated mRNA decay factor)
- PTP4A2 (protein tyrosine phosphatase 4A2)
- POTEF (POTE ankyrin domain family member F)
- CMSS1 (cms1 ribosomal small subunit homolog)
- COMMD10 (COMM domain containing 10)
- RAB1A (RAB1A, member RAS oncogene family)
- PARK7 (Parkinsonism associated deglycase)
- SPRY1 (sprouty RTK signaling antagonist 1)
- MKLN1 (muskelin 1)
- ZNF217 (zinc finger protein 217)
- RPS24 (ribosomal protein S24)
- CXCL8 (C-X-C motif chemokine ligand 8)
- NOC3L (NOC3 like DNA replication regulator)
- SENP6 (SUMO specific peptidase 6)
- MICU1 (mitochondrial calcium uptake 1)
- HNRNPC (heterogeneous nuclear ribonucleoprotein C)
- YWHAE (tyrosine 3-monooxygenase/tryptophan 5-monooxygenase activation protein epsilon)
- GSPT1 (G1 to S phase transition 1)
- FAM193A (family with sequence similarity 193 member A)
- WDR43 (WD repeat domain 43)
- HBP1 (HMG-box transcription factor 1)
- ACTG1 (actin gamma 1)
- PPHLN1 (periphilin 1)
- PRRC2B (proline rich coiled-coil 2B)
- ID3 (inhibitor of DNA binding 3)
- EGR1 (early growth response 1)
- BAZ1A (bromodomain adjacent to zinc finger domain 1A)
- ZNF431 (zinc finger protein 431)
- OLA1 (Obg like ATPase 1)
- DLG1 (discs large MAGUK scaffold protein 1)
- YY1 (YY1 transcription factor)
- CREM (cAMP responsive element modulator)
